Organism: Homo sapiens
Source: Enrichr library LINCS L1000 Chem Pert
Set type: genes differentially expressed after treatment with a drug or compound
Resource: https://clue.io/

Up-regulated or higher (92):
ACADL ALMS1 ALOX5AP AOX1 APMAP ATP2B1 BIRC5 C11orf58 C1QA CACNA1D CAPN10 CAPN6 CASP1 CCDC25 CCT8 CD59 CDC14B CDT1 CEP164 CETN1 CHD8 CLIC1 COPS7B COPZ1 CSDE1
DOCK6 DTNA EBF2 EDA ENPP1 EP400 EPS8L1 EPS8L2 FAM234B FBXO9 GNL3L GRK6 HAVCR1 HLA-DRA HTR5A HUWE1 IBTK ICA1 ICAM2 IDH3A IGHM ITGB4 ITIH3 KAT8 KRT84
LDLRAP1 MFNG MTCL1 NEK3 NEU2 NPAS2 NPRL3 NPY NQO2 NR0B1 NR0B2 NR2E3 NRSN2 P2RY14 P2RY2 PAX4 PDE4DIP PEA15 PGRMC1 PLCE1 PNLIPRP2 PNOC PRPSAP2 PTPN21 PTPRC
PTPRO RALBP1 RBCK1 RPL4 RTN3 SNU13 STUM TAF4 TM4SF1 TM9SF2 TMEM161A TMEM177 TMEM230 TRD UBR5 WSB1 XBP1

Down-regulated or lower (79):
APOC4 ZMIZ1 BAX CREBL2 SHB CYLD CDC25B DUS1L CLEC4M ASH1L NRG1 NNT ZNF586 AKAP10 EGFR CASP6 ADAM28 ADAMTS9 SORBS3 ICAM3 ATP2C1 DSCR4 OXA1L CCNL1 PSMD2
ASAH1 CASP3 BRCA2 SMC1A DHRS2 CLASP2 CD84 OXCT1 APPBP2 HSPH1 FOXG1 KDELR2 TIMP2 TPM1 VAPB GNB1 CROCC EIF4A1 FAM13A HROB BABAM2 KLHL21 MTERF3 EIF4E2 C12orf43
IGL FKBP4 EED HEG1 PVRIG LYRM1 CD74 JMJD6 DAG1 COL9A2 GPR161 CEP83 CENPM KIT JADE2 DDX19A RAB27A IGHM COL8A1 RFX5 CNOT4 EGR4 CHD9 FBP2 NPEPL1
NPC1 BCAT2 NUP93 ASGR2

Gene set: CPC014 VCAP 6H-BRD-A60245366-10.0
